Set: CPC017 MCF7 24H-wr 216174-10.0
Species: Homo sapiens
Database: Enrichr library LINCS L1000 Chem Pert
Set type: genes differentially expressed after treatment with a drug or compound
Resource: https://clue.io/

Up-regulated or higher (22):
IL16, GLI2, APOE, FBXO21, CACNA1I, FOXD2, XK, EI24, CLN3, GM2A, CCL5, EP300, ATXN1, MFNG, CPNE3, ACKR4, FUBP1, DDX17, HEMK1, CD81, CASKIN2, CLOCK

Down-regulated or lower (16):
- DAXX (death domain associated protein)
- NQO2 (N-ribosyldihydronicotinamide:quinone dehydrogenase 2)
- TNFRSF11B (TNF receptor superfamily member 11b)
- ITCH (itchy E3 ubiquitin protein ligase)
- ETF1 (eukaryotic translation termination factor 1)
- SYNRG (synergin gamma)
- TFDP1 (transcription factor Dp-1)
- APBA1 (amyloid beta precursor protein binding family A member 1)
- CLINT1 (clathrin interactor 1)
- CLDN15 (claudin 15)
- IFT74 (intraflagellar transport 74)
- CYLD (CYLD lysine 63 deubiquitinase)
- CYP51A1 (cytochrome P450 family 51 subfamily A member 1)
- TIMM17B (translocase of inner mitochondrial membrane 17B)
- TGFBR2 (transforming growth factor beta receptor 2)
- C1orf35 (chromosome 1 open reading frame 35)
